Organism: Homo sapiens
Source: Enrichr library LINCS L1000 Chem Pert
Set type: genes differentially expressed after treatment with a drug or compound
Resource: https://clue.io/

Up-regulated or higher (80):
- ACSF2 (acyl-CoA synthetase family member 2)
- ADAMTS8 (ADAM metallopeptidase with thrombospondin type 1 motif 8)
- ADCK2 (aarF domain containing kinase 2)
- ADRA1A (adrenoceptor alpha 1A)
- AKT3 (AKT serine/threonine kinase 3)
- ALDH1A3 (aldehyde dehydrogenase 1 family member A3)
- ANK2 (ankyrin 2)
- APEH (acylaminoacyl-peptide hydrolase)
- ARHGAP28 (Rho GTPase activating protein 28)
- ARHGAP33 (Rho GTPase activating protein 33)
- ARHGEF10 (Rho guanine nucleotide exchange factor 10)
- ARMCX6 (armadillo repeat containing X-linked 6)
- ATRAID (all-trans retinoic acid induced differentiation factor)
- ATXN2L (ataxin 2 like)
- AURKA (aurora kinase A)
- BMP15 (bone morphogenetic protein 15)
- BRCA1 (BRCA1 DNA repair associated)
- CDV3 (CDV3 homolog)
- CEP68 (centrosomal protein 68)
- CETN1 (centrin 1)
- CLCNKB (chloride voltage-gated channel Kb)
- CLU (clusterin)
- COCH (cochlin)
- COL4A3 (collagen type IV alpha 3 chain)
- CRHR2 (corticotropin releasing hormone receptor 2)
- DICER1 (dicer 1, ribonuclease III)
- DOCK9 (dedicator of cytokinesis 9)
- DR1 (down-regulator of transcription 1)
- DTNA (dystrobrevin alpha)
- ENSA (endosulfine alpha)
- FBLN2 (fibulin 2)
- FBXO24 (F-box protein 24)
- FOXM1 (forkhead box M1)
- GPR85 (G protein-coupled receptor 85)
- HAVCR1 (hepatitis A virus cellular receptor 1)
- HBB (hemoglobin subunit beta)
- HIC2 (HIC ZBTB transcriptional repressor 2)
- HINT1 (histidine triad nucleotide binding protein 1)
- HTATSF1 (HIV-1 Tat specific factor 1)
- HTR2C (5-hydroxytryptamine receptor 2C)
- HTR3A (5-hydroxytryptamine receptor 3A)
- IGLV6-57 (immunoglobulin lambda variable 6-57)
- IL16 (interleukin 16)
- IL22RA1 (interleukin 22 receptor subunit alpha 1)
- INPP5B (inositol polyphosphate-5-phosphatase B)
- ITIH3 (inter-alpha-trypsin inhibitor heavy chain 3)
- KDM5B (lysine demethylase 5B)
- KNL1 (kinetochore scaffold 1)
- KRT1 (keratin 1)
- LDOC1 (LDOC1 regulator of NFKB signaling)
- MEIS3P1 (Meis homeobox 3 pseudogene 1)
- MFNG (MFNG O-fucosylpeptide 3-beta-N-acetylglucosaminyltransferase)
- MIA2 (MIA SH3 domain ER export factor 2)
- MMP1 (matrix metallopeptidase 1)
- MMP2 (matrix metallopeptidase 2)
- NBR1 (NBR1 autophagy cargo receptor)
- NEU2 (neuraminidase 2)
- NPM1 (nucleophosmin 1)
- NPY4R (neuropeptide Y receptor Y4)
- ODAD2 (outer dynein arm docking complex subunit 2)
- PATJ (PATJ crumbs cell polarity complex component)
- PDLIM2 (PDZ and LIM domain 2)
- PMPCB (peptidase, mitochondrial processing subunit beta)
- PPFIBP2 (PPFIB scaffold protein 2)
- PPIA (peptidylprolyl isomerase A)
- PRG4 (proteoglycan 4)
- PSMA7 (proteasome 20S subunit alpha 7)
- PVR (PVR cell adhesion molecule)
- RGS10 (regulator of G protein signaling 10)
- RPAIN (RPA interacting protein)
- RTN3 (reticulon 3)
- TBX10 (T-box transcription factor 10)
- TMEM144 (transmembrane protein 144)
- ULK2 (unc-51 like autophagy activating kinase 2)
- UTP25 (UTP25 small subunit processome component)
- VPS72 (vacuolar protein sorting 72 homolog)
- ZNF93 (zinc finger protein 93)
- ZNRF4 (zinc and ring finger 4)
- ZRSR2 (zinc finger CCCH-type, RNA binding motif and serine/arginine rich 2)
- ZSCAN12 (zinc finger and SCAN domain containing 12)

Down-regulated or lower (97):
DLG3, DCPS, HS2ST1, ASGR2, DBP, DDX28, FOXO4, HNRNPH2, DMWD, ASMT, NTRK2, CAPN10, APOC4, ALOX5AP, HDC, DPYD, HNRNPH3, APOB, KAZALD1, ARTN, FBLN5, RSRP1, ATXN7L1, HIGD1A, PRB1,
XPNPEP2, TIMM17B, DSCR4, RBM15B, CDK2, LIN7A, MTHFD2, HCG4, DOCK6, ID2, PUM2, CLDN3, MAPKBP1, DENR, HADHB, ARHGEF3, CHD3, EPHB3, PVRIG, EPB41L2, IGL, BMAL1, IKBKE, PLA2G4A, GATA3,
HLF, CCL5, TOP2A, ALX3, HLTF, TADA3, MYDGF, RAB3GAP1, CADM4, ARRB2, KPLCE, ARFGEF1, BMP7, PIK3C2B, CALCB, NOX1, ADAMTS9, COL8A1, DHRS2, EHMT1, CAV2, GSTZ1, TOMM70, ASMTL-AS1, ELK4,
ARAP2, AK2, USP1, CHRNG, ATP2B2, NALF2, B4GALT1, CERS4, DNAJC9, RBM6, INPP1, GAS1, MCOLN1, DSP, CRY2, FBN1, COBLL1, ADSS2, HDGFL3, CORO1A, ADRB2, DNAJC4

Set: CPC006 NCIH508 6H-BRD-K35716340-12.0
